Fostamatinib (disodium hexahydrate)_COLO 205
Homo sapiens, Harmonizome dataset Tahoe Therapeutics Tahoe 100M Perturbation Atlas

Fostamatinib (disodium hexahydrate) perturbation in COLO 205 cell line (Tahoe Therapeutics)

Set type: drug perturbation
Association: gene-drug perturbation associations by differential expression of gene following drug perturbation
Measurement: gene expression by RNA-seq

Increased expression (100):
- P4HA1 (prolyl 4-hydroxylase subunit alpha 1)
- GAPDH (glyceraldehyde-3-phosphate dehydrogenase)
- RNF149 (ring finger protein 149)
- PTMA (prothymosin alpha)
- HSP90B1 (heat shock protein 90 beta family member 1)
- TPT1 (tumor protein, translationally-controlled 1)
- B4GALT5 (beta-1,4-galactosyltransferase 5)
- GBE1 (1,4-alpha-glucan branching enzyme 1)
- RPS6 (ribosomal protein S6)
- TXNIP (thioredoxin interacting protein)
- B2M (beta-2-microglobulin)
- HSPA5 (heat shock protein family A (Hsp70) member 5)
- BNIP3L (BCL2 interacting protein 3 like)
- ZMYM2 (zinc finger MYM-type containing 2)
- RPL37A (ribosomal protein L37a)
- DDX17 (DEAD-box helicase 17)
- RPS8 (ribosomal protein S8)
- RPL26 (ribosomal protein L26)
- FTL (ferritin light chain)
- ENO1 (enolase 1)
- RPS3 (ribosomal protein S3)
- RPLP1 (ribosomal protein lateral stalk subunit P1)
- MXI1 (MAX interactor 1, dimerization protein)
- RPL34 (ribosomal protein L34)
- RPL19 (ribosomal protein L19)
- TAF15 (TATA-box binding protein associated factor 15)
- UBR2 (ubiquitin protein ligase E3 component n-recognin 2)
- OGA (O-GlcNAcase)
- SBF2 (SET binding factor 2)
- GOLGA4 (golgin A4)
- PFKP (phosphofructokinase, platelet)
- PGK1 (phosphoglycerate kinase 1)
- PTBP3 (polypyrimidine tract binding protein 3)
- LCN2 (lipocalin 2)
- PLSCR2 (phospholipid scramblase 2)
- NDRG1 (N-myc downstream regulated 1)
- RPL35A (ribosomal protein L35a)
- DSTN (destrin, actin depolymerizing factor)
- RPL12 (ribosomal protein L12)
- NT5C3A (5'-nucleotidase, cytosolic IIIA)
- RPS12 (ribosomal protein S12)
- RPL37 (ribosomal protein L37)
- RPL9 (ribosomal protein L9)
- RPL31 (ribosomal protein L31)
- SFXN1 (sideroflexin 1)
- PDS5B (PDS5 cohesin associated factor B)
- PDK3 (pyruvate dehydrogenase kinase 3)
- RPS19 (ribosomal protein S19)
- ERO1A (endoplasmic reticulum oxidoreductase 1 alpha)
- PURA (purine rich element binding protein A)
- PUM2 (pumilio RNA binding family member 2)
- DHRS3 (dehydrogenase/reductase 3)
- TAS2R14 (taste 2 receptor member 14)
- PRELID2 (PRELI domain containing 2)
- RPS17 (ribosomal protein S17)
- ELF3 (E74 like ETS transcription factor 3)
- MT2A (metallothionein 2A)
- ESYT2 (extended synaptotagmin 2)
- KMT2C (lysine methyltransferase 2C)
- RPL7A (ribosomal protein L7a)
- SKIC3 (SKI3 subunit of superkiller complex)
- TRPC4AP (transient receptor potential cation channel subfamily C member 4 associated protein)
- USP3 (ubiquitin specific peptidase 3)
- PLOD2 (procollagen-lysine,2-oxoglutarate 5-dioxygenase 2)
- RPLP0 (ribosomal protein lateral stalk subunit P0)
- RPL18 (ribosomal protein L18)
- PDE8A (phosphodiesterase 8A)
- RPL11 (ribosomal protein L11)
- ERRFI1 (ERBB receptor feedback inhibitor 1)
- NPM1 (nucleophosmin 1)
- RPL23 (ribosomal protein L23)
- RAB1A (RAB1A, member RAS oncogene family)
- ATP2C2 (ATPase secretory pathway Ca2+ transporting 2)
- RPS23 (ribosomal protein S23)
- AP3B1 (adaptor related protein complex 3 subunit beta 1)
- RPS2 (ribosomal protein S2)
- USP34 (ubiquitin specific peptidase 34)
- NAP1L1 (nucleosome assembly protein 1 like 1)
- RPS27A (ribosomal protein S27a)
- PIAS1 (protein inhibitor of activated STAT 1)
- EIF1 (eukaryotic translation initiation factor 1)
- ZDHHC20 (zDHHC palmitoyltransferase 20)
- RPL4 (ribosomal protein L4)
- MAP3K2 (mitogen-activated protein kinase kinase kinase 2)
- RNF145 (ring finger protein 145)
- LSM14A (LSM14A mRNA processing body assembly factor)
- FANCI (FA complementation group I)
- S100A9 (S100 calcium binding protein A9)
- BRWD3 (bromodomain and WD repeat domain containing 3)
- NIPBL (NIPBL cohesin loading factor)
- CDCP1 (CUB domain containing protein 1)
- RPL35 (ribosomal protein L35)
- MIS18BP1 (MIS18 binding protein 1)
- CDC27 (cell division cycle 27)
- RPS29 (ribosomal protein S29)
- DDIT4 (DNA damage inducible transcript 4)
- NUCKS1 (nuclear casein kinase and cyclin dependent kinase substrate 1)
- H2AC6 (H2A clustered histone 6)
- PIK3C2A (phosphatidylinositol-4-phosphate 3-kinase catalytic subunit type 2 alpha)
- DLG1 (discs large MAGUK scaffold protein 1)

Decreased expression (100):
LMO7 MACC1 EGR1 EPSTI1 STAT1 SYNE2 SPTBN1 RNF213 DNAJC15 PLSCR1 MYO1E EPS8 EZR ANXA2 MX1 ERBIN RIGI SPATA13 MBNL2 FOS VMP1 SQSTM1 ITGA6 JUN VCL
SNTB1 CHST11 NCKAP5 STAT3 CCNL1 CYP3A5 MX2 SP100 EPHB2 ERN1 RAB7A DSCAM C6orf132 EXT1 ATP11A IRF1 TJP1 SLC12A2 YWHAZ STK24 BTBD9 LYZ TMC5 CPEB4 ARHGAP26
LOC102724023 MECOM PARP14 SEC31A ARIH1 ARHGEF38 PRKCA ELOF1 FOXP1 GFPT1 KIAA1217 GCLC OCLN MCU SLC7A1 RBM47 HMGCS1 ITPKC RUNX1 USP54 NFKBIZ SCD AKAP13 BLZF1 DDIT3
RBM39 ST14 NAALADL2 NAMPT PHACTR4 INTS6 EML4 GAREM1 GMDS HNRNPC EFNB2 COPA TRIO TRIM25 RAB11FIP1 MAML2 ADIPOR2 JAK1 HSPA9 TNFRSF10B SRRM2 SOD2 SPAG9 ARB2A CATSPERB
